# Adagrasib_SW 1271

Organism: Homo sapiens
Source: Harmonizome dataset Tahoe Therapeutics Tahoe 100M Perturbation Atlas
Set type: drug perturbation
Association: gene-drug perturbation associations by differential expression of gene following drug perturbation
Measurement: gene expression by RNA-seq

Adagrasib perturbation in SW 1271 cell line (Tahoe Therapeutics)

Increased expression (100):
AKAP12, MYH9, HSP90AB1, SDC4, BASP1, LDHA, EEF2, AHNAK, TOP2B, CAPRIN2, HSPA8, ITGA2, CALR, SET, PTMA, BZW1, NPM1, HNRNPU, TM4SF1, RPL4, FMNL2, VMP1, MCL1, SOD2, YWHAE,
GIGYF2, ITPR2, MKI67, CEP250, SFTPA2, KIAA1328, TMF1, STEAP3, INTS6, SREK1, PPP1R15A, NAV2, LRRFIP1, MED13L, ANP32A, CTNNB1, NPTN, CTNNA1, EEF1A1, AKAP13, FLNB, SPTBN1, UBC, ANKRD11, ANKRD36,
HNRNPA2B1, APP, TNIP1, RPS6KC1, ANO6, SNRNP200, ERC1, HUWE1, CNOT12, PDE8A, PHF21A, ACSL3, MYO9B, RPL3, ACBD3, DSCAM, GPX4, CSNK1A1, SYNE2, ARHGAP21, PDIA6, CRKL, EIF4B, FAM168A, RPS12,
BCLAF1, XRCC5, PJA2, B4GALT5, RAD23B, YAP1, EIF2AK2, NUMA1, SH3KBP1, CAP1, EZR, MUSK, ESYT2, PHF3, ANKRD36C, ANP32B, SPRED1, PPM1A, AATF, RAD51B, ELL2, TMEM39A, PGK1, BNIP3L, DNAJC5

Decreased expression (100):
LOC112694756, TAF1D, TAS2R14, GAPDH, ANKRD28, SERPINE2, ZBTB20, RPL35A, NKTR, GNAS, IARS1, IGFBP3, CBFA2T2, VDAC1, RPLP1, ZNF207, TMEM123, RBM39, REV3L, EGR1, UGCG, BIRC6, CALM1, TMSB10, IGF2,
SNX14, NFKBIZ, PDE4D, SMC4, RBPJ, SQSTM1, POLR2A, BRIP1, ATM, FTH1, ASPH, CDKAL1, NALCN, SETD5, DLG1, AKAP9, KCNMA1, UBE2K, MED17, N4BP2L2, TPM4, FAM3C, AFF4, SEMA4B, RTN3,
PLOD2, PNISR, ATF7IP, SETX, PNRC1, PAN3, VPS13C, NOP58, TRPC4AP, COLEC11, ZCCHC7, CBL, BTG1, DENND5B, ERBIN, DEK, ZBTB35, PAFAH1B1, CCNH, MAP1B, WDR45B, NDRG1, MTHFD1L, NUP98, SIPA1L3,
NPEPPS, KTN1, PBX3, TMEM14B, ZFAND5, SPRY4, ERC2, SKIL, CENPP, YBX3, MON2, COPB1, AHCTF1, SKIC3, APBB2, FSCN1, CCT4, FARP2, FNIP1, CAPN7, TP53, PPDPF, NDFIP1, SMG6, PREPL
